Organism: Homo sapiens
Source: Enrichr library LINCS L1000 Chem Pert
Set type: genes differentially expressed after treatment with a drug or compound
Resource: https://clue.io/

Up-regulated or higher (118):
- TPP1 (tripeptidyl peptidase 1)
- KLHL24 (kelch like family member 24)
- APOA2 (apolipoprotein A2)
- GAS6 (growth arrest specific 6)
- ZNF277 (zinc finger protein 277)
- CHST15 (carbohydrate sulfotransferase 15)
- RBKS (ribokinase)
- SLC2A10 (solute carrier family 2 member 10)
- BDH1 (3-hydroxybutyrate dehydrogenase 1)
- SATB1 (SATB homeobox 1)
- ACOX2 (acyl-CoA oxidase 2)
- ACSL5 (acyl-CoA synthetase long chain family member 5)
- ITPR2 (inositol 1,4,5-trisphosphate receptor type 2)
- OGT (O-linked N-acetylglucosamine (GlcNAc) transferase)
- SULT1A2 (sulfotransferase family 1A member 2)
- ATP2B1 (ATPase plasma membrane Ca2+ transporting 1)
- FAM13A (family with sequence similarity 13 member A)
- RGN (regucalcin)
- S100A9 (S100 calcium binding protein A9)
- MPPED2 (metallophosphoesterase domain containing 2)
- AQP9 (aquaporin 9)
- ABHD2 (abhydrolase domain containing 2, acylglycerol lipase)
- PSD3 (pleckstrin and Sec7 domain containing 3)
- CFTR (CF transmembrane conductance regulator)
- APOA1 (apolipoprotein A1)
- LEPR (leptin receptor)
- INSR (insulin receptor)
- EIF4B (eukaryotic translation initiation factor 4B)
- ZMIZ1 (zinc finger MIZ-type containing 1)
- FAXDC2 (fatty acid hydroxylase domain containing 2)
- CEACAM6 (CEA cell adhesion molecule 6)
- IGBP1 (immunoglobulin binding protein 1)
- IGFBP1 (insulin like growth factor binding protein 1)
- PPFIBP2 (PPFIB scaffold protein 2)
- ZNF91 (zinc finger protein 91)
- SORBS3 (sorbin and SH3 domain containing 3)
- TWF2 (twinfilin actin binding protein 2)
- TXNIP (thioredoxin interacting protein)
- TNS3 (tensin 3)
- SMAD3 (SMAD family member 3)
- GDPD5 (glycerophosphodiester phosphodiesterase domain containing 5)
- IGFBP3 (insulin like growth factor binding protein 3)
- FXR1 (FMR1 autosomal homolog 1)
- ATP2B2 (ATPase plasma membrane Ca2+ transporting 2)
- ADRB2 (adrenoceptor beta 2)
- DST (dystonin)
- PIPOX (pipecolic acid and sarcosine oxidase)
- VDAC1 (voltage dependent anion channel 1)
- LONP2 (lon peptidase 2, peroxisomal)
- REPIN1 (replication initiator 1)
- MST1 (macrophage stimulating 1)
- FABP1 (fatty acid binding protein 1)
- WDTC1 (WD and tetratricopeptide repeats 1)
- GOLGA8B (golgin A8 family member B)
- SORL1 (sortilin related receptor 1)
- IRS1 (insulin receptor substrate 1)
- RNASET2 (ribonuclease T2)
- PLCG2 (phospholipase C gamma 2)
- SULT1A1 (sulfotransferase family 1A member 1)
- ST6GAL1 (ST6 beta-galactoside alpha-2,6-sialyltransferase 1)
- GAB2 (GRB2 associated binding protein 2)
- CD74 (CD74 molecule)
- DSP (desmoplakin)
- MET (MET proto-oncogene, receptor tyrosine kinase)
- PLAT (plasminogen activator, tissue type)
- TGM2 (transglutaminase 2)
- FOXO1 (forkhead box O1)
- FGL1 (fibrinogen like 1)
- BCAS1 (brain enriched myelin associated protein 1)
- ERBB3 (erb-b2 receptor tyrosine kinase 3)
- CCN2 (cellular communication network factor 2)
- FOXO4 (forkhead box O4)
- NOP53 (NOP53 ribosome biogenesis factor)
- LGALS8 (galectin 8)
- APOE (apolipoprotein E)
- XIST (X inactive specific transcript)
- TCF7L2 (transcription factor 7 like 2)
- TTR (transthyretin)
- FGB (fibrinogen beta chain)
- ZNF586 (zinc finger protein 586)
- PNRC1 (proline rich nuclear receptor coactivator 1)
- PLPP3 (phospholipid phosphatase 3)
- G0S2 (G0/G1 switch 2)
- MYLK (myosin light chain kinase)
- C5 (complement C5)
- CAPN3 (calpain 3)
- FGA (fibrinogen alpha chain)
- HSD17B11 (hydroxysteroid 17-beta dehydrogenase 11)
- CDC42BPA (CDC42 binding protein kinase alpha)
- EVI2A (ecotropic viral integration site 2A)
- YPEL5 (yippee like 5)
- PYCARD (PYD and CARD domain containing)
- KLF6 (KLF transcription factor 6)
- FGG (fibrinogen gamma chain)
- HMGCS2 (3-hydroxy-3-methylglutaryl-CoA synthase 2)
- LETMD1 (LETM1 domain containing 1)
- GOLGA8A (golgin A8 family member A)
- ARG1 (arginase 1)
- TF (transferrin)
- PKP4 (plakophilin 4)
- ANKRD36B (ankyrin repeat domain 36B)
- GSDMB (gasdermin B)
- CTDSP2 (CTD small phosphatase 2)
- PLCB1 (phospholipase C beta 1)
- APOM (apolipoprotein M)
- ZNF217 (zinc finger protein 217)
- BBX (BBX high mobility group box domain containing)
- HCAR3 (hydroxycarboxylic acid receptor 3)
- PDCD4 (programmed cell death 4)
- GPX3 (glutathione peroxidase 3)
- RARRES1 (retinoic acid receptor responder 1)
- SPATA20 (spermatogenesis associated 20)
- CP (ceruloplasmin)
- HP (haptoglobin)
- CYTH1 (cytohesin 1)
- DUSP10 (dual specificity phosphatase 10)
- PRKCA (protein kinase C alpha)
- AHSG (alpha 2-HS glycoprotein)

Down-regulated or lower (81):
NETO2, CD24, TMEM47, CCNA2, TACC3, HSPB8, CCNF, HMGCS1, TPSAB1, TRIP13, EFEMP1, SCGB2A1, SPARC, RRM2, GLIPR1, LRRC17, IGL, GJA1, PNP, PTHLH, EZH2, COL1A1, HOPX, SLC16A3, ABCD3,
TOP2A, JCHAIN, ADI1, CADM1, COL4A6, KPNA2, CCND2, RRM1, CDC20, CTSC, SGCB, ANXA3, MFAP4, PHLDA2, DHRS2, GAL, TFPI2, CCNB2, BIRC5, PGC, PBK, FEN1, DDIT4, MLLT11, CA2,
AURKA, TMPO, UCHL1, HILPDA, FOSL1, TMSB15A, MELK, LUM, STMN1, PLK1, TIGAR, POSTN, TMEM158, CDC25A, DNAJA3, PEA15, TPSB2, FABP7, JPT1, LMNB1, CKS2, GABPB1, POLR3K, CDC42, ZWINT,
KIF20A, SKP2, CDKN3, GINS1, CDK1, H2AX

Set: LJP006 HEPG2 24H-GSK-2126458-0.37
